Organism: Mus musculus
Source: Enrichr library RNAseq Automatic GEO Signatures Mouse
Set type: genes differentially expressed between conditions of a GEO RNA-seq study

Up-regulated or higher (250):
Apobec3 Ly6c1 Igkv4-68 Gpcpd1 4930431P19Rik Irf8 Kmo B3gnt5 Rnf181 Pkib Igkv8-30 Cerkl Bcl2a1d Dnase2a Trafd1 Ighv1-64 Txndc5 Clic4 Mterf4 Plek Bank1 Rtp4 Parl Serp1 Igkv5-39
Insl6 1110059E24Rik Cd79b Rubcnl Gbp3 Serinc3 Hs3st1 Fcrl1 Ift122 H2-Oa Zfp239 Tmem200b Parp9 Zfp97 Napsa Tmem144 Bcl11a Irf7 1700037C18Rik Nlrc4 Aph1b Ighd Tmem140 Anapc15 Dtd2
Bend5 Skap2 Cnn3 Cyp4v3 Stat1 Magohb Spic Casp1 Sh3bp2 Gadd45b Ifit1bl1 Stoml1 Tbc1d7 Serpinb1a H2-DMb2 Blnk Igkv4-59 Epsti1 Zfp90 Ly6a 5730507C01Rik Sp110-ps1 Ggta1 Lat2 Lgals8
Ctsh Xaf1 Cd74 Cd86 Iigp1 Nuak2 Slc14a1 BC004004 Trim25 Gm28043 Ms4a4c Rragd Cirbp Prkcd Odc1 Lyl1 Cybb Gm10182 Zfp125 Igkv14-111 Jhy Ly6d H2-DMb1 Tcf4 Zbp1
Ell3 Qrsl1 Pml Zfp619 Apobec1 Tlr3 Hook2 Tmem243 Fdxacb1 Plac8 Rad51 Samhd1 Cd40 AC125149.3 Igkv4-91 Znhit2 Bcl3 BC064078 Zfp984 Irf9 Hpse Igkv4-57-1 Ifi30 Marcksl1 Gbp10
Nudt16 Rad51ap1 Batf3 Themis2 Slc35b2 Srpk3 Sirt3 Igkv4-57 Tnni2 Ighv5-12 Oas1b Gvin2 Hmgn1 H2-Ea Rasa4 Gm7993 Gm17655 Ly6e H2-Ab1 Leng9 Igkv19-93 Zfp119b Usp18 Serpina3g Syngr2
H2-M2 Dok3 H2-DMa Tasl Pgls Bbs12 Aqp10-ps Clec11a Pgap2 Nmral1 Ly6c2 H2-T24 Ca2 Gng2 Smim14 Unc93b1 Serpina3f Ddx28 Fanca Rwdd3 Tmem50b Scimp Dhx58 Rnase6 Il18bp
Rogdi Zwilch Il15ra Cab39l Sccpdh Fra10ac1 Fen1 H2-Aa Slc46a3 Gcnt1 Pik3ap1 Rxylt1 Igkv6-14 Rfc3 Ighv1-12 Ifi27l2a Tdrd7 Irgm2 Rgl1 Lmo2 Arhgap8 Gbp6 Bst2 Coa7 Blvrb
Cd79a Rftn2 Pax5 Lyn Ift22 Med7 Mab21l3 Spata24 Dynlt3 Pnp Igkv3-2 Trim30c Tmbim4 Nudt17 Ctss E130308A19Rik Lrrc40 Igkv13-84 Igkv4-77 Zfp296 Casp4 Ly86 Pex2 Phactr3 Myl6b
Mzb1 Mb Slamf7 Zfp442 Neurl3 Irak3 Bcl2a1a Mad2l1 2700099C18Rik H2-T23 Ncf1 Dtnbp1 Fcmr Trex1 Gm12250 Tor3a H2-Eb1 6030468B19Rik Necap1 Irgm1 Zfp764l1 Igkv8-34 Tk2 Pkig 2610524H06Rik

Down-regulated or lower (250):
Dnaja1, Dusp1, B4galt7, Tra2a, Themis, Dnaaf5, Zfp712, Slc19a1, Adcy7, Rbm19, Cd200r1, Lcp2, Acat2, Mon1a, Mllt10, Akna, Ppargc1b, Entr1, Stambpl1, 9430015G10Rik, Kdm3a, Vipr1, Nab1, Junb, Dapk1,
Krabd3, Prpf38b, Gid4, Fhip2a, Nherf1, Itga6, Pdp2, Cxxc1, Sh3bp1, Tmx4, AU022252, Mettl3, Lsm14b, Ccdc117, Agfg2, Fos, Arhgap29, Tpst2, Fam78a, Selplg, Srf, Rgp1, Pbx2, Tob2, Orai2,
Habp4, Lrrfip1, Zhx3, H2ac19, C2cd2l, Znrf1, Adgre5, Col9a1, Vps37b, Rgs11, Ankrd10, Dennd2c, Akap11, H2bc18, Camk4, Dhrs13, Trpv6, Zfp954, Tulp2, Def8, Nob1, Nab2, Znrf3, Pgghg, Tnrc6c,
Mlx, Abcf1, Cd44, Magee1, Stam, Usp15, Cd5, Gpr132, Dusp11, Fyn, Cdc37, Prmt2, Prdm10, Dynll1, BC068281, Tmlhe, Dok2, Cdc5l, Cnot4, Fam53b, Cacna2d4, Gramd1a, Spns1, Tmem63a, Tstd2,
Erf, Msl2, Rasal3, Jund, Pros1, Trav7-1, Tmc6, Zfp275, Ipo11, Fhip1b, Pmp22, Dcun1d2, Sema4a, Lmtk2, Map7d1, Ddx5, Armc6, Btbd10, Rgs14, Bcat2, Arrb2, Pea15a, Galm, Trav21-dv12, Rcn2,
Ptprm, Tecpr1, Slc4a2, Def6, Mfng, Btbd6, Vsir, Kctd3, Als2cl, Csgalnact1, Slc39a7, F2rl1, Slc25a45, Ints11, Csrnp2, Itgb2, Akap8l, Arhgap39, Rgs3, Frat2, Cd40lg, Kif21b, Bbc3, Orai1, Tob1,
Gimap8, Desi2, Safb, Zfp7, Cactin, Smad7, Stk38, Smg9, Ppp1r15a, Mier2, Tdrp, Mxd4, Mapk14, Rdx, Dazap1, Nbeal2, P4ha1, Zbtb11, Ubtf, Ankrd13d, Zfp36l2, Sytl2, Trav6n-5, Tppp, Greb1,
Hsph1, Fkbp4, Hectd4, Fam222b, Chordc1, Sytl1, Spp1, Lrrc8a, Foxn2, Acad8, Ldb1, Fry, Zfp36, Dnm2, Zbtb7b, Unc5cl, Hsf1, Hspa8, Spn, Dis3l, Stk26, Ecm1, Cdc73, Inpp5e, Pigo,
Phf23, Zgpat, Gpaa1, Arhgap4, Nanos1, Cbx8, Ints13, Tmppe, Spen, Il27ra, H4c18, Dpysl2, Spred2, Traf4, Cacnb1, Mex3d, St3gal1, Phtf1, Pafah1b1, Jun, Ldlrap1, Lat, Zfp598, Gm15459, Ccdc82,
Xylt2, Acp5, Tmie, Capn2, Thy1, Btg2, Antxr2, Vps26b, Dnajb1, Palld, Cbx6, Ldlrad4, Tagln2, Chd3, Mtfr1, Kdm6b, Slc17a9, Ap4e1, AIM1, Zfp658, Dusp2, Cog1, Tspan14, Adgrg3, Ppm1d

Gene set: Mva Anti-Apoptotic B13R Humoral GSE119884 2
Study: GSE119884
